Organism: Homo sapiens
Source: Harmonizome dataset Tahoe Therapeutics Tahoe 100M Perturbation Atlas
Set type: drug perturbation
Association: gene-drug perturbation associations by differential expression of gene following drug perturbation
Measurement: gene expression by RNA-seq

Increased expression (100):
- HSP90AB1 (heat shock protein 90 alpha family class B member 1)
- PEG10 (paternally expressed 10)
- COL3A1 (collagen type III alpha 1 chain)
- POTEF (POTE ankyrin domain family member F)
- RAD21 (RAD21 cohesin complex component)
- PRKDC (protein kinase, DNA-activated, catalytic subunit)
- CDH10 (cadherin 10)
- ARL6IP1 (ARL6 interacting reticulophagy regulator 1)
- NFE2L1 (NFE2 like bZIP transcription factor 1)
- GRB2 (growth factor receptor bound protein 2)
- FN1 (fibronectin 1)
- HMGB2 (high mobility group box 2)
- HMGCS1 (3-hydroxy-3-methylglutaryl-CoA synthase 1)
- YWHAQ (tyrosine 3-monooxygenase/tryptophan 5-monooxygenase activation protein theta)
- SNRNP200 (small nuclear ribonucleoprotein U5 subunit 200)
- PRPF8 (pre-mRNA processing factor 8)
- POLR2B (RNA polymerase II subunit B)
- PDE8A (phosphodiesterase 8A)
- ASPH (aspartate beta-hydroxylase)
- RPL3 (ribosomal protein L3)
- SUPT16H (SPT16 homolog, facilitates chromatin remodeling subunit)
- DLGAP5 (DLG associated protein 5)
- SETD2 (SET domain containing 2, histone lysine methyltransferase)
- COL1A2 (collagen type I alpha 2 chain)
- MED12L (mediator complex subunit 12L)
- CHD4 (chromodomain helicase DNA binding protein 4)
- PRKAR2A (protein kinase cAMP-dependent type II regulatory subunit alpha)
- CHD8 (chromodomain helicase DNA binding protein 8)
- BRD2 (bromodomain containing 2)
- ARHGAP5 (Rho GTPase activating protein 5)
- IPO7 (importin 7)
- ARL6IP5 (ARF like GTPase 6 interacting protein 5)
- HNRNPDL (heterogeneous nuclear ribonucleoprotein D like)
- SMARCC2 (SWI/SNF related BAF chromatin remodeling complex subunit C2)
- NCAPD2 (non-SMC condensin I complex subunit D2)
- CORO1C (coronin 1C)
- RHOA (ras homolog family member A)
- MORF4L1 (mortality factor 4 like 1)
- MKI67 (marker of proliferation Ki-67)
- KATNBL1 (katanin regulatory subunit B1 like 1)
- KCTD16 (potassium channel tetramerization domain containing 16)
- LAMP2 (lysosome associated membrane protein 2)
- SEC24D (SEC24 homolog D, COPII component)
- RINT1 (RAD50 interactor 1)
- PCDH18 (protocadherin 18)
- LBR (lamin B receptor)
- PDIA6 (protein disulfide isomerase family A member 6)
- SCAF11 (SR-related CTD associated factor 11)
- PM20D1 (peptidase M20 domain containing 1)
- MAN1A2 (mannosidase alpha class 1A member 2)
- UBE4A (ubiquitination factor E4A)
- BZW1 (basic leucine zipper and W2 domains 1)
- CCNB1 (cyclin B1)
- DDX39B (DExD-box helicase 39B)
- PCNT (pericentrin)
- FZD9 (frizzled class receptor 9)
- CCNA2 (cyclin A2)
- HNRNPH3 (heterogeneous nuclear ribonucleoprotein H3)
- TRIP12 (thyroid hormone receptor interactor 12)
- SRRM2 (serine/arginine repetitive matrix 2)
- HSPA8 (heat shock protein family A (Hsp70) member 8)
- SEC23A (SEC23 homolog A, COPII component)
- FOXP2 (forkhead box P2)
- TUSC3 (tumor suppressor candidate 3)
- CCNY (cyclin Y)
- SMG6 (SMG6 nonsense mediated mRNA decay factor)
- TCEA1 (transcription elongation factor A1)
- PSMD11 (proteasome 26S subunit, non-ATPase 11)
- WBP11 (WW domain binding protein 11)
- HECTD1 (HECT domain E3 ubiquitin protein ligase 1)
- EXOC5 (exocyst complex component 5)
- FAM171B (family with sequence similarity 171 member B)
- RIMS2 (regulating synaptic membrane exocytosis 2)
- HSPD1 (heat shock protein family D (Hsp60) member 1)
- SNX27 (sorting nexin 27)
- M6PR (mannose-6-phosphate receptor, cation dependent)
- NDFIP1 (Nedd4 family interacting protein 1)
- ZNF451 (zinc finger protein 451)
- PDE4D (phosphodiesterase 4D)
- CSDE1 (cold shock domain containing E1)
- EEF1A1 (eukaryotic translation elongation factor 1 alpha 1)
- NUCB2 (nucleobindin 2)
- KPNA2 (karyopherin subunit alpha 2)
- DDX10 (DEAD-box helicase 10)
- CTNNB1 (catenin beta 1)
- GPR158 (G protein-coupled receptor 158)
- FBXW7 (F-box and WD repeat domain containing 7)
- DAG1 (dystroglycan 1)
- BTBD9 (BTB domain containing 9)
- TERF1 (telomeric repeat binding factor 1)
- PSMF1 (proteasome inhibitor subunit 1)
- CALU (calumenin)
- DDX3Y (DEAD-box helicase 3 Y-linked)
- ATP2A2 (ATPase sarcoplasmic/endoplasmic reticulum Ca2+ transporting 2)
- ZBTB37 (zinc finger and BTB domain containing 37)
- RBBP8 (RB binding protein 8, endonuclease)
- GCLM (glutamate-cysteine ligase modifier subunit)
- UBE2W (ubiquitin conjugating enzyme E2 W)
- CDC50A (cell division cycle 50 P4-ATPase accessory subunit A)
- SF3B1 (splicing factor 3b subunit 1)

Decreased expression (100):
- TMSB10 (thymosin beta 10)
- ERBB4 (erb-b2 receptor tyrosine kinase 4)
- IMMP2L (inner mitochondrial membrane peptidase subunit 2)
- GAPDH (glyceraldehyde-3-phosphate dehydrogenase)
- NFKBIA (NFKB inhibitor alpha)
- PTMA (prothymosin alpha)
- ANKRD33B (ankyrin repeat domain 33B)
- ROBO1 (roundabout guidance receptor 1)
- HSPA5 (heat shock protein family A (Hsp70) member 5)
- RPS16 (ribosomal protein S16)
- HMGB1 (high mobility group box 1)
- RPLP1 (ribosomal protein lateral stalk subunit P1)
- WSB1 (WD repeat and SOCS box containing 1)
- SAMD4A (sterile alpha motif domain containing 4A)
- SPAG9 (sperm associated antigen 9)
- PARD3B (par-3 family cell polarity regulator beta)
- PHIP (PHIP subunit of CUL4-Ring ligase complex)
- HNRNPH1 (heterogeneous nuclear ribonucleoprotein H1)
- VIM (vimentin)
- RPS12 (ribosomal protein S12)
- CTNNA2 (catenin alpha 2)
- KDM5B (lysine demethylase 5B)
- ADGRL2 (adhesion G protein-coupled receptor L2)
- CADM2 (cell adhesion molecule 2)
- ISG15 (ISG15 ubiquitin like modifier)
- PLPP1 (phospholipid phosphatase 1)
- PSMA7 (proteasome 20S subunit alpha 7)
- BACH2 (BACH transcriptional regulator 2)
- ADGRV1 (adhesion G protein-coupled receptor V1)
- YBX1 (Y-box binding protein 1)
- CTNNA3 (catenin alpha 3)
- ZFAND3 (zinc finger AN1-type containing 3)
- COL5A2 (collagen type V alpha 2 chain)
- HS3ST5 (heparan sulfate-glucosamine 3-sulfotransferase 5)
- RPLP2 (ribosomal protein lateral stalk subunit P2)
- NEBL (nebulette)
- ACTG1 (actin gamma 1)
- SRP54 (signal recognition particle 54)
- RPL23 (ribosomal protein L23)
- NHSL1 (NHS like 1)
- RPS19 (ribosomal protein S19)
- RPL35A (ribosomal protein L35a)
- ANK2 (ankyrin 2)
- ANKRD12 (ankyrin repeat domain 12)
- GARS1 (glycyl-tRNA synthetase 1)
- ZNF292 (zinc finger protein 292)
- ENO1 (enolase 1)
- B2M (beta-2-microglobulin)
- RPL31 (ribosomal protein L31)
- RPL36 (ribosomal protein L36)
- PCLO (piccolo presynaptic cytomatrix protein)
- TSC22D2 (TSC22 domain family member 2)
- APP (amyloid beta precursor protein)
- KMT2E (lysine methyltransferase 2E (inactive))
- SMYD3 (SET and MYND domain containing 3)
- LHFPL6 (LHFPL tetraspan subfamily member 6)
- RPL12 (ribosomal protein L12)
- TRPS1 (transcriptional repressor GATA binding 1)
- COTL1 (coactosin like F-actin binding protein 1)
- STAG2 (STAG2 cohesin complex component)
- RPL19 (ribosomal protein L19)
- HDAC9 (histone deacetylase 9)
- TPT1 (tumor protein, translationally-controlled 1)
- PCDH9 (protocadherin 9)
- PNISR (PNN interacting serine and arginine rich protein)
- ID1 (inhibitor of DNA binding 1)
- BMPR1A (bone morphogenetic protein receptor type 1A)
- MAML2 (mastermind like transcriptional coactivator 2)
- DEK (DEK proto-oncogene)
- RTN4 (reticulon 4)
- FAM177A1 (family with sequence similarity 177 member A1)
- PABPC1 (poly(A) binding protein cytoplasmic 1)
- NFIA (nuclear factor I A)
- RPL37 (ribosomal protein L37)
- HNRNPA2B1 (heterogeneous nuclear ribonucleoprotein A2/B1)
- RAB7A (RAB7A, member RAS oncogene family)
- RERE (arginine-glutamic acid dipeptide repeats)
- RPL30 (ribosomal protein L30)
- TMSB4X (thymosin beta 4 X-linked)
- RDX (radixin)
- RPS27A (ribosomal protein S27a)
- CALR (calreticulin)
- POLR2A (RNA polymerase II subunit A)
- RPS6 (ribosomal protein S6)
- ACTN4 (actinin alpha 4)
- OSBPL10 (oxysterol binding protein like 10)
- LOC102724023 (glutamine amidotransferase class 1 domain containing 3B)
- SIPA1L3 (signal induced proliferation associated 1 like 3)
- DNAJC1 (DnaJ heat shock protein family (Hsp40) member C1)
- RPS5 (ribosomal protein S5)
- EIF1 (eukaryotic translation initiation factor 1)
- ASXL1 (ASXL transcriptional regulator 1)
- ARID4B (AT-rich interaction domain 4B)
- MARCKS (myristoylated alanine rich protein kinase C substrate)
- RPS8 (ribosomal protein S8)
- RPL26 (ribosomal protein L26)
- CDH19 (cadherin 19)
- ZNF217 (zinc finger protein 217)
- PRKAG2 (protein kinase AMP-activated non-catalytic subunit gamma 2)
- HSP90AA1 (heat shock protein 90 alpha family class A member 1)

Gene list: Bendamustine_NCI-H661
Bendamustine perturbation in NCI-H661 cell line (Tahoe Therapeutics)
